# Bcl3 (DataSet_11_193)

Organism: Mus musculus
Source: KnockTF
Method: differential expression after knockdown or knockout of a transcription factor or cofactor; direction is not given

Most changed genes, in the source's order (500):
Serping1 Ly6a Itgb7 Cxcl9 Ccl6 Alox5ap F10 P2ry6 Ubd H2-Ab1 Cd69 Cxcl5 Hp Serpina3g H2-Eb1 Dcn Fgf7 Nid1 Ebi3 Enpp2 Flrt3 Gdf15 Acta1 Gja1 Ccl9
Ccnd2 Irx3 Klf4 Edn1 Gpc1 Igf1 Ppic Cd52 Adh7 Clic5 Tnfrsf22 Ctsk Akr1c18 Ptx3 Lst1 Bcl3 Rnase4 Grem1 Adora2b Slpi Asb8 P2ry14 Thbd Ifnb1 Nupr1
Ddah1 Ier3 Rgl1 Ctsh Spg21 Ckb Lox Upp1 Igfbp5 Enc1 Sparc Gusb Gngt2 Mmp10 Asah1 Glo1 Mmp13 Il1a H2-DMb1 Ccnd1 Cdc42ep2 Hebp1 Slc6a19 Emp3 Ch25h
Anxa1 Bzw1 Slit2 S100a1 Cyb5r3 C1qa Nedd4l Igfbp7 Sdc3 Rgs10 Uck2 Il27 Cotl1 Aif1 Vnn3 Kpna3 Vcl Fcgr2b Camk1 Tgfbr3 Flrt2 Ccng1 Cd83 Col12a1 F2r
Mrc1 Bgn Gas6 Uqcrc2 Mmp12 Bst2 Ech1 Nxn Serpinf1 Slc29a3 Actg2 Gnai2 Bach1 Lrp12 Akap7 Dpysl2 Zranb3 Emb Ahcyl1 Sdhc Inhba Dusp2 Igfbp4 Triobp Insl6
Idh1 Gstp1 Pdgfa Il1rl1 Tnfrsf12a Thbs1 Col5a1 Smpdl3b Abcg1 Bcl2a1c C1qb Slc28a2 Ei24 Ddit4 Qdpr Plp2 Lpl Echs1 Lrpap1 Osm Sdc4 Nipa1 Rnf10 Tgfbi Cox6a2
Tbxas1 Gbp2 Igtp Spic Pik3r1 Agpat4 Wnt5a Coro1a Rai14 Scarf2 Dstn Tyrobp Ddit3 Gmfg Cyp1b1 Sar1b Fzd7 Btk Klhl6 H2-Aa Pfkl Atf7ip C2 Six1 Cuedc2
Egr2 Ccl8 Prkacb Parp14 Aatk Slc6a9 Fbln2 Trem2 Pygl Farp1 Yif1a Gbp6 Tpst2 Ppbp Sla Cetn3 Hs3st1 Arhgdib Il19 Npepl1 Serpinb6a Nedd9 Ephx1 Atp1b3 Slc40a1
Vapa Il6 Frmd6 Elf1 Stxbp2 Lmo2 Sh3bgrl3 Bcl2a1d Diablo 4930453N24Rik Dusp4 Slamf9 Cd33 Fnip1 Timm17a Mgat4b Nfil3 Aldh3a1 Sipa1l1 Idh2 Actr3 Ptpn18 Zdhhc14 Mmp3 Atp5if1
Pik3r3 Antxr1 Idua Mcoln2 Irf1 Pgm2 Gbp4 Ext1 Kcnk6 Taf13 Arpc3 Arl3 Phlda1 Smap1 Agrn Dbr1 Ivd Pld3 Tgfbr1 Rab40c Csf2rb2 Nos2 Casp7 Ripk2 Lipn
Fdps Ugcg Rbms3 Tnfsf15 Mmp9 Ndrg1 Gcnt2 D16Ertd472e Ndufs3 Kynu Scara3 Sec24b Foxq1 Rin2 Ifit2 Socs4 Folr2 Mpp1 Cul3 Atp6v0a1 Fyco1 Phlda3 Stab1 Slc29a1 Serpinb2
Traf1 Cd86 Vegfb Skil Gcnt1 Dkk3 Arhgap24 Dbp Trappc2b Dynll1 Clec4n Prpf19 Hint2 Zfp263 Gsta4 Prkx Smarcad1 Rasa1 Rnase6 Gltp Brd2 Neo1 Btg1 Snap29 Lhfp
Adam15 Ppm1b Lman2 Nagk Smurf2 Trpv2 Nfyc Mxra8 H2-Q8 Malt1 Batf Ncf4 Trim28 Hpse Egr1 Vdac2 Abi3 Sema4a Rac2 Inhbb Gpr68 Prkra Snx2 Ap2m1 Nfkbiz
Sdc2 Hmox1 Hoxc10 Clns1a Tpr Cklf Cryl1 Pdrg1 Ddit4l Map2k1 Stip1 Coro1c Lrig3 Soat1 1810055G02Rik Pdzrn3 Pgam1 Cd164 Hmgn2 Cbfb Ccl12 Psmd14 Smad4 Efemp2 Alas1
Lbr Cdc34 Wwp1 Rarres2 Dhx15 Zfpm2 Ebpl Plod2 Zfp365 Rpl10 Rps16 Fscn1 Plac8 Cbr3 Adam8 Bcat1 Anpep Gabarap Alg10 Nup160 Lgals1 Psme4 Fcgrt Hsd17b12 Slc3a2
Sh3kbp1 Tulp4 Slc7a5 Nnmt Cds1 Eif5 Zfp36 Axl Ier5l Ddx24 Snx3 Stambp Pltp Ilk Slco2a1 Pcolce Slc7a8 Ptgs2 Paox Slc41a2 S100a8 Erp29 Zdhhc21 Csk Usp18
Arid3a Fcgr1 P4ha2 Ap1b1 Il10 Pfn1 Osgep Lsp1 Tpm1 Jag1 Cd37 Adamts4 Isg20 Cdkn1c Flot1 Ly9 Arg2 Rpl3l Ticam2 Fkbp9 Apoe Tbc1d15 Snx7 Slco4a1 Akt3
Bclaf1 Fabp5 H2-K1 Hsd17b8 Mcee Itga3 Cerk Mreg Slc35a4 Ywhag Uap1l1 Rassf1 Cd81 Rps5 Atp6v1g1 Btbd1 Vkorc1 Calm2 Myo1g Lmtk2 Vegfa Ivns1abp Smg7 Cxcl2 Ep300
Hmox2 Pigq Cysltr1 Il11ra1 Mrpl52 Tnfsf13b Gstk1 Nfix Tram1 Ptprk Rbm15 Tnfaip8l2 Lmcd1 Stard3nl Nme4 Aprt Plk2 Tbc1d7 Dnajb9 Acadm Vwf Capn5 Rpl39 Hexb Olfml2b
Myo1f Fcer1g Hif1a Metap1 Gstz1 Limk1 Cd180 C3 Scand1 Hint3 Mrpl23 Ell2 Usp16 Rhobtb3 Ca13 Syngr1 Slc35b1 Ptpn14 Rragc Ryk Il18 Nrm Fgl2 Ptbp1 H2-T10
